Screen: Increased or decreased cancer cell sensitivity to activated cytotoxic T lymphocytes in EMT6, cytotoxic T lymphocytes (CTLs)
Species: Mus musculus
Database: BioGRID ORCS
Description: Genes with a positive z-score confer resistance to cytotoxic T lymphocytes upon KO. Genes with a negative score confer sensitivity to cytotoxic T lymphocytes upon KO.
Cells: EMT6 (Mammary Gland Tumor Cell Line)
Setup: T cell exposure, 11 Days, cytotoxic T lymphocytes (CTLs)
Phenotype: cell proliferation
Library: mTKO (mouseTKO) (CRISPRn, knockout, Cas9)
Format: Pool, positive and negative selection
Genes scored: 19041
Analysis: DrugZ
Hit criterion: Score.2 (FDR) < 0.05
Study: Lawson KA (2020), PMID 32968282

Hits (780):
Chuk, Rela, Peli1, Atg7, Atg12, Ikbkb, Ppcs, Atg3, Pced1b, Ppcdc, Atp13a1, Gfpt1, Atg5, Gclc, Rfk, Tpk1, Socs1, Bcl2l1, Tab1, S100pbp, Atg10, Flvcr1, Jmjd6, Birc2, Brat1,
Atg101, Tbk1, Pcbp2, Nampt, Azi2, Ago2, Uxs1, Pgm3, Vdac2, Rb1cc1, Adar, Cad, Ugdh, Glce, Zc3hc1, Traf2, Tecr, Sin3a, Atf7ip, Vps13a, Gpaa1, Pdcd6ip, Ei24, Atg16l1, Hira,
Malt1, Usp18, Bap1, Xylt2, Vps4b, Dnttip1, Ext1, Mgat1, Slc25a1, Ascc1, Ppp1ca, Pigk, Atg14, Ptpn2, Ppp2r2a, Strap, Ist1, Ubxn2a, Fem1c, Sap130, Tnfaip3, Rbm7, Med26, Klf5, Dnajc13,
Traf6, Wdr81, Med24, Tmem127, Chmp3, Ikbkg, Gabarapl2, Hemk2, Wdr91, Wipi2, Ints10, Cmtr2, Ippk, Pfas, Zc3hav1, Tab2, Pds5b, Dicer1, Suds3, Chd4, Pigc, Ugp2, Ints5, Dnajc9, Zfp638,
Kif20a, Ggnbp2, Emc6, Atic, Dhx36, Flad1, Susd6, Arid4a, Kctd10, Sec63, Atg13, Wrap53, Hdac1, H2az1, Ube2m, Gnpnat1, Otulin, Ext2, Ints15, Sarnp, Ppp1r2, B3galt6, Azin1, Ube3d, Tmem41b,
Rab7, Dhfr, Pigu, Emc2, Dnaja2, Acly, Pigb, Hs2st1, Vps29, Ufl1, Ric8a, Xrn1, Pigl, Nfkb1, Ing2, Emc3, Srm, Rgp1, Pds5a, Slc4a7, Ube2n, Uba5, Mvk, B4galt7, Pigh,
Nmnat1, Eri1, Vps37a, Ncor2, Nadk, Tmem208, Umps, Ints3, Marchf5, Slc35b2, Lipt1, Vps35, Clta, Wdr25, Cep55, Cnot3, Ppp1cc, Pigs, Rmdn3, Smc6, Pabpn1, Scaf4, Gpx4, Ccnq, Mideas,
Vmp1, Wdr82, Spcs1, Gss, Rbm25, Ptpn11, Pgls, Tpi1, Map2k3, Crebbp, Mbd3, Fpgs, Chmp7, Actr3, Med16, Becn1, Sharpin, Vps11, Ldha, Pcnp, Piga, Grb2, Arih1, Ppat, Ilf3,
Sp140l2, Arpc4, Setd1a, Skic8, Nsmce3, Eif2b4, Samd1, Cebpb, Ddx28, Pik3r4, Rbms1, Slc10a7, Pigx, Tbcd, Cops4, Arid4b, Sepsecs, Kdm3b, Lcmt1, 4933405L10Rik, Golph3, Epg5, Phf12, Slc33a1, Ints2,
Irgm2, Trir, Hgs, Ubr4, G6pdx, Ptar1, Taf3, Map3k14, Ccs, Zcchc8, Tsfm, Pigv, Bpnt2, Yeats4, Gatad2a, Gart, Heatr3, Emc4, Ccz1, Setdb1, Pigm, Actr2, Rab5c, Cenpc1, Egln1,
Tomm7, Gosr1, Wsb1, Chordc1, Tax1bp1, Lipt2, Cox6c, Hnrnpf, Cand1, Ints12, Sos1, Pcyt2, Cflar, Hsf1, Ybx1, Actr6, Trim62, Nfrkb, Pus3, Hnrnpl, Atg9a, B3gat3, Atad3a, Pigw, Brd7,
Emc1, Rnf4, Kxd1, Mphosph8, Chmp5, Extl3, Fgfr1, Trmt61a, Nfkbib, Creb1, Rbck1, Pum1, Stau1, Pkn2, Pwp1, Irf1, Polg2, Pan2, Rbm33, Pcbp1, Rnf31, Jun, Gls, Gale, Cmtr1,
Tnip1, Dcp1a, Slc35a2, Phf23, Kcmf1, Ahsa1, Stoml2, Nfe2l1, Mettl3, Pigo, Trmt6, Edc4, Ncstn, Wdr7, Ngly1, Depdc5, Idh3a, Arf6, Odr4, Yap1, Pphln1, Srrm1, Iars2, Anapc15, Armc7,
Hspa4, Nsmce1, Cyfip1, Rcc1l, Sap18, Naca, Dap3, Sephs2, Mrpl44, Cpsf4, Khnyn, Alyref, Ankrd52, Hspa13, Psmb8, Cebpg, Tomm70a, Med23, Tbrg4, Ptma, Ss18l2, Ankrd17, Cabin1, Map3k20, Armc5,
Dis3, Wdr83os, Chic2, Nbn, Ska1, Usp7, Mon2, Nprl3, Slc25a26, Fntb, Ankfy1, Cenpo, Stip1, Ddx1, Jagn1, Ufm1, Mycbp2, Srpra, Slbp, Mcl1, Srsf10, Pgd, Sec11a, Fam20b, Rbbp6,
Slc39a9, Rsf1, Srrd, Rpl36al, Mvd, Pigyl, Tfe3, Rcc2, Bora, Yme1l1, Fh1, Tfrc, Ddi2, Prpf4b, Gid8, Tiparp, Clec16a, Cemip2, Slc7a6, Inip, Atf4, Ric1, Exoc5, Ube4b, Psmd6,
Cdkn2aip, Slc39a10, Atp5f1b, Mrps22, Trpm7, Hnrnpu, Smarca5, Taf2, Ube2f, Lhfpl4, Mcrs1, Urb1, Rbm42, Cog2, Cops7a, Nbr1, Rtraf, Smndc1, Atp6ap1, Sap30, Cenpt, Brd2, Dgcr8, Rpia, Ktn1,
Usp9x, Ufc1, Ubiad1, Rpl24, Usp8, Map3k7, Ube2a, Smad7, Fastkd5, H13, Ints13, Phf10, Cldn9, Ganab, Tada2b, Rce1, Ring1, Hnrnpa3, Arhgdig, Hapstr1, Serac1, Pinx1, Raver1, Rps10, Nup205,
Clcn7, Rrp1b, Lats2, Jmjd8, Plin3, Nup214, Zmynd8, Vmn2r113, Pabir1, Trem3, Sox8, Vmn2r116, Upf2, Mllt3, Dact2, Prr18, Lamtor3, Zng1, Gpbp1, Metrn, Oga, Pcid2, Dus3l, Uhrf1, Hsf2bp,
Amdhd2, Rrp7a, Ccdc17, Pex39, Gpatch1, Bcl10, Prr22, Rcan2, Ythdc1, Angptl4, Frs3, Mob3b, Nfkbie, Prss41, Spry2, Ergic3, Cldn20, Taf5l, Tead3, Duxf3, Pepd, Shmt2, Ppp1r18, Unkl, Zeb2,
Eif1ad, BC004004, H2-T3, Kdm1a, Cab39, Pgp, Whr1, Srpk1, Decr2, Hnrnpm, Dxo, Hcfc1r1, Dll1, Slc30a6, Ddah2, Glo1, Msln, Nme4, Pknox1, Zfp229, Nup37, Bnip1, Ier3, Tigd3, Prss21,
Pxt1, Cd2ap, Gm43796, Nfkbil1, Ubqln1, Plcg1, Ndufa7, Mapk13, Fpr2, Bend3, Gnl1, Tdrd6, Smim29, D630044L22Rik, Tiam2, Prr3, Btnl6, Cul9, Nup93, Tnfsf9, Zfp341, Atp6v0c, Nudt3, Wdr27, Ifnar2,
Mpig6b, Ldb1, Cacna1h, Trim28, Rps6ka2, Cchcr1, Msl2, Plin4, Zfp160, Zfp52, Tatdn2, Slc22a3, Tcf19, Eci1, Hcfc2, Rab11b, Prss27, Fibp, Cnot10, Tmem243, Cnot4, Tent4a, Rab40c, Cdin1, Cdca3,
Mlst8, C4b, Rgl2, Or14j10, Rhbdl1, Vmn2r105, Qki, Sms, Stag1, Actb, Eif4b, Zfp677, Elof1, Rrp12, Luc7l, Lix1, Gnptg, Lamtor1, 1600012H06Rik, Psors1c2, Dpp9, Ndc1, Hagh, Cul7, Wfikkn1,
Flywch1, Drg1, Ppil1, Ate1, Abca17, Huwe1, E4f1, Prss33, Dnah8, Zfp952, Cwc27, Ralbp1, Psmb7, Syngap1, Cap1, Usp24, Usp22, Wdr83, Rragc, Mogs, Tcp1, Zscan10, Tcp11, Scaf8, Nup85,
Zbtb22, Zfp870, Baiap3, Pou5f1, Phf1, Nfkb2, Cryaa, Spata2, Nup50, Traf7, Mrgprh, Bdp1, Stk38, Smg8, Rnf115, Ccnf, Ube2g2, Ermard, Meiob, Tra2a, Rgmb, Otud5, Wdr90, Ehmt1, Atl2,
Nme3, Nherf2, Zfp760, Flcn, Pi16, Lztr1, Cldn6, Zfp948, Cmip, Igfals, Slc26a8, Zfp523, Carm1, Nup107, Axin1, Rps2, Khsrp, Mettl26, Fam120b, Hnrnpa2b1, Nhlrc4, Prmt7, Traf1, Pdia3, Tekt4,
Mcrip2, Zc3h15, Hdgfl2, Hsd17b8, Ppp6r3, Ubr5, Hikeshi, Dnase1l2, Tmem242, Ado, Spsb3, Mad2l1bp, Dhx35, Zfp213, Nelfe, Prss30, Zfp318, Heatr1, Tmem181a, Cstf3, Chd1, Nup153, Igf2r, Phf8, Gpank1,
Kank3, Ifnar1, Vmn2r90, Rhot2, Paqr4, Men1, Msrb1, Capn15, Mmp25, Tnpo1, Tradd, Kremen2, Spaca6, Prss32, Nf2, Zcchc14, B3galt4, Gle1, Ak6, Rbm15, Rnf151, Hs3st6, Nmt1, Glp1r, Sbp,
Arid1b, Kctd5, Fas, Cnot11, Supt20, Zfp598, Nf1, Mapk8ip3, Calr, Psmb9, Stat2, Smg9, Ddx19a, Eif3h, Lamtor2, Syngr3, Wdr24, Oaz1, Wnk1, Sbpl, Eif3l, Sod2, Nrbp1, Setd2, Ttll2,
Dot1l, Gpr31b, Seh1l, Fadd, Rpl3l, Tnfrsf1a, Mcm3ap, Erap1, Ndufb10, Nup188, Smg7, Tnfrsf1b, Erp44, Kat6a, Ranbp1, Sytl3, Prrc2a, Brpf1, Eif3k, Atxn7l3, Tapbp, Ifngr2, B2m, Ifngr1, Jak2,
Stat1, Casp8, Tap1, Tap2, Jak1
